# MGS210 C2c12 myotube day2 diff exog myogenin and inhib MAPK v control GSE25763

Organism: Homo sapiens
Source: Enrichr library SysMyo Muscle Gene Sets
Set type: genes differentially expressed in disease samples or models against controls
Resource: http://sys-myo.rhcloud.com/

Down-regulated or lower (300):
4931406P16RIK, 8430408G22RIK, 9330158H04RIK, 9930013L23RIK, A4GALT, A630033H20RIK, ACSBG1, ACTG2, ACTN1, ADAMTS16, ADAMTS4, ADAMTS6, ADCY7, ADGRG6, AJUBA, ALDH3B1, ANKRD44, ANXA8, APOL10B, APOL9A, APOL9B, ASPN, ATP1A3, ATP2B4, BDKRB1,
BEST1, BGN, BHLHE40, BICC1, BMPER, BNC2, BRINP3, CA3, CACNA1S, CAMK1G, CAPG, CAR13, CASP12, CASP4, CASQ1, CAV1, CAV2, CCDC80, CCL9, CCN2, CCN4, CD200, CD53, CD80, CDH10,
CDH11, CDH15, CDH18, CDKN1A, CDON, CES2D-PS, CFH, CH25H, CHD3, CHST2, CLEC2D, CLMP, CNN2, CNTNAP5A, COL12A1, COL1A1, COL1A2, COL23A1, COL3A1, COL5A2, COL6A1, COL6A2, COL6A3, COLEC12, CPNE8,
CPQ, CPT1B, CRABP2, CREB3L1, CRIP1, CRIP2, CSGALNACT1, CSRP2, CTHRC1, CTLA2A, CTNNA1, CTRB1, CXCR4, CYP1B1, DAAM2, DAPK2, DPYD, DSG3, DUSP7, E2F2, EDIL3, EDN1, EGLN3, EHD2, EMP1,
ENHO, ENPP1, EPHA3, ETS2, FAM20A, FAS, FBN1, FHL2, FKBP10, FLNA, FMNL3, FN1, FRMD4A, FRMPD1, FSTL1, FXYD5, FZD2, GADD45B, GHR, GJA1, GLIPR1, GLRB, GM7325, GM7809, GPR63,
GREM1, GRTP1, GULP1, HAS2, HEPHL1, HES1, HHAT, HPGD, HTR2B, IFITM3, IGFBP2, IGFBP5, IL2RG, INPP4B, INSC, IRS1, ISLR, ITGB3, ITGB6, ITPRIP, JUP, KCTD11, KIF26B, KLF10, KLHL31,
LDLRAD4, LEF1, LGALS3BP, LIX1, LMO7, LMOD3, LOC100861595, LOX, LPP, LRIG3, LRP4, LTBP2, MACC1, MARCHF11, MB, MCM3, MCM5, MEDAG, MEGF10, MGP, MILR1, MIR145, MMD, MMP14, MMP19,
MRGPRF, MSRB3, MSS51, MTSS2, MUSTN1, MYBPC1, MYBPH, MYL4, MYL9, MYLK, MYO1C, MYO1D, MYOD1, MYOG, NID2, NKAIN1, NR1I3, NRP1, NSG1, NT5DC2, OLFML3, OSMR, PCDHB21, PCDHGA1, PDE7A,
PDGFA, PDGFC, PDGFRB, PDGFRL, PDLIM2, PFN2, PKHD1, PKP1, PLAAT3, PLS3, PLSCR2, PMEPA1, PORCN, POSTN, PROS1, PTBP1, PTGS2, PTPRD, PVALB, PXDN, RAB38, RAET1D, RBFOX1, RBMS3, RCN3,
RDH5, RFC3, RFLNB, ROBO2, RRAD, RRM2, S100A16, S100A4, SARDH, SCN5A, SCN7A, SDC2, SEMA3A, SEMA7A, SERPINE1, SERTAD4, SGCA, SGCG, SH3BGRL, SKIL, SLC29A1, SLC40A1, SLC6A6, SLC7A7, SNAI1,
SNX7, SOBP, SOCS2, SOCS3, SORCS2, SPOCK2, SRPX2, STING1, STOM, STRA6, SULF1, SULF2, TEAD4, TECRL, TG, TGFB1, TGFB1I1, TGFBR2, TGM2, THBS1, TIMP1, TM4SF1, TMEM119, TMEM123, TMEM182,
TNC, TNNT1, TPM4, TPPP3, TRAC, TRAF4, TRDC, TRDJ1, TRDN, TRIM72, TSPAN32, TSPAN4, TSPAN8, UBE2L6, UGDH, UNC5B, VCAM1, VCAN, VMN1R196, VMN2R2, WLS, ZDHHC16, ZFP36, ZFP36L1, ZFP36L2

Study: GSE25763
